Organism: Homo sapiens
Source: Enrichr library LINCS L1000 Chem Pert
Set type: genes differentially expressed after treatment with a drug or compound
Resource: https://clue.io/

Up-regulated or higher (15):
AKR1C2, ASPH, BBX, CALU, CAPN10, CCDC144A, CDC25B, CRHR1, CTBP2, CTTN, GNA11, NOX4, PDE4DIP, PPP6R1, SOS2

Down-regulated or lower (15):
ANKRD36BP2, CCND2, CENPC, CNOT4, DAXX, DUSP3, FGFR2, MYL9, ODR4, OXCT1, P4HA2, PSME2, SNCA, TIMM17B, ZNF862

Set: CPC012 VCAP 24H-BRD-A19248578-10.0
